Organism: Homo sapiens
Source: Enrichr library Sciplex Drug Perturbation Signatures 2025
Set type: genes differentially expressed after treatment with a drug or compound
Resource: https://jaspar.elixir.no/

Up-regulated or higher (499):
ABHD2, ABHD5, ACD, ACTG1, ACTN4, ACVR1, ADAMTS14, ADD1, AHCYL1, AHNAK, AK2, AKR1C1, ALKBH7, ANAPC16, ANKRD27, ANP32B, AP2M1, APOC1, APOE, APRT, ARHGAP24, ARHGAP35, ARHGEF2, ARID3A, ARPC2,
ARPC5L, ATF5, ATP1A4, ATP5F1A, ATP5F1B, ATP5F1E, ATP5IF1, ATP5MC2, ATP5MC3, ATP5MF, ATP6V0B, ATP6V1G1, ATRX, AURKAIP1, B2M, BAG6, BAZ1B, BAZ2A, BCL6, BDP1, BLTP2, BSG, BTN3A3, BUB1, CALR,
CALU, CAMKMT, CANX, CAP1, CAVIN1, CBX5, CCND1, CCND3, CCNI, CCNT1, CCT5, CCT6A, CCT7, CD151, CD63, CD81, CDC37, CDC42, CDC5L, CDK4, CELSR2, CEP350, CFLAR, CHCHD2, CHD4,
CHD8, CHST11, CIZ1, CLCN3, CLCN7, CLIC1, CMBL, COPA, COX4I1, COX5B, COX6A1, COX6B1, COX7C, COX8A, CPEB1, CPEB4, CPT1A, CREB3L2, CREG1, CSDE1, CST3, CTSB, CTSD, DAZAP1, DCAF7,
DDX5, DEK, DHX36, DIDO1, DLGAP5, DLK1, DNAJC2, DYNLL1, EEF2, EIF1, EIF3A, EIF3G, EIF3I, EIF4EBP2, EIF4G1, EIF4G3, EIF5, EIF6, ELAPOR2, EMP3, ENO1, EPB41, EPHB6, EPRS1, ESYT1,
EZR, F2RL3, FAM178B, FAU, FAXDC2, FBXO27, FLNA, FSCN1, FTH1, FTL, FXYD5, GADD45GIP1, GALNT5, GALNT6, GANAB, GAPDH, GATA2, GDF15, GHITM, GLUL, GNPDA1, GOLGA2, GPANK1, GTF3C1, H1-10,
H1-2, H2AZ1, H3-3B, H4C3, HADHA, HBE1, HBG1, HBG2, HBZ, HCFC1, HDGF, HECTD4, HIC2, HMBS, HMGA1, HMGN1, HNRNPA1, HNRNPR, HSP90AB1, HSPA4, HSPG2, IFNAR1, IGF2BP1, IGF2R, INTS7,
IP6K1, IQGAP1, ISYNA1, KAT2B, KAT6A, KCNH2, KEL, KIAA0319L, KIF20B, KMT2A, KPNA6, KRR1, KRT18, KRT19, KRT8, KTN1, LAMP1, LAPTM4B, LARP1, LARS1, LCOR, LDHA, LDHB, LMNA, LNPEP,
LOC112694756, LPIN2, LRP10, LRRC61, LSR, LYRM2, MACC1, MACF1, MAPKAP1, MDK, MECP2, MFSD2B, MINDY2, MKI67, MLF2, MLXIP, MRPL13, MRPL37, MRPS18B, MRPS5, MRTO4, MTDH, MTHFR, MTPN, MTR,
MUSK, MYCBP2, MYH9, MYL12B, MYL4, MYL6, MYLIP, NBAS, NCAPG, NCOA4, NDUFS1, NDUFS5, NFE2L1, NME1, NOLC1, NONO, NOSTRIN, NPEPPS, NPPC, NSMCE2, NUCB1, NUCKS1, NUDT3, OAZ1, ORAI2,
OS9, OXA1L, PA2G4, PABPC1, PARP1, PBRM1, PCLAF, PCM1, PCSK6, PDPR, PFN1, PGPEP1, PHF21A, PHF3, PIEZO1, PITX1, PKM, PKNOX1, PLA2G12A, PLIN2, POFUT1, POLR2L, POTEF, PPIB, PPM1G,
PPP1R14B, PPP1R9B, PPP2R5C, PRAME, PRDX1, PRDX2, PRDX5, PRKCSH, PRKDC, PROC, PRPF40A, PRRC2C, PSMD2, PTBP3, PTH2R, PTMA, PTP4A2, PXDN, QARS1, QPRT, RAB29, RAB31, RACK1, RAD21, RAD23A,
RBM41, RESF1, REST, RHAG, RHOBTB3, RHOC, RIOK3, RNASEH1, RNF10, RNF138, RNF213, RPL10A, RPL11, RPL12, RPL13A, RPL14, RPL15, RPL18, RPL19, RPL23, RPL27A, RPL28, RPL29, RPL30, RPL31,
RPL32, RPL35, RPL35A, RPL37, RPL37A, RPL38, RPL39, RPL4, RPL5, RPL6, RPL7A, RPL7L1, RPL8, RPL9, RPLP0, RPLP1, RPLP2, RPS10, RPS11, RPS12, RPS13, RPS14, RPS15, RPS16, RPS17,
RPS18, RPS2, RPS20, RPS21, RPS24, RPS25, RPS27A, RPS28, RPS3, RPS5, RPS6, RPS7, RPS8, RPS9, RPSA, RSL24D1, RTL10, RYBP, SAMD1, SARS2, SART1, SBNO1, SCAP, SCD, SDCCAG8,
SDF4, SECISBP2L, SEPTIN6, SEPTIN7, SERBP1, SERF2, SET, SETD2, SF3A3, SFTPA2, SH3BGRL3, SKIC3, SLC12A2, SLC1A5, SLC35F5, SLC38A5, SLC38A6, SLC39A1, SLC66A1, SLCO2B1, SMC4, SNAP29, SNRPD3, SPATS2, SPNS1,
SRRM2, SSBP2, SSR3, ST3GAL2, STARD10, STARD7, STAT3, STIM1, STIM2, STT3B, STX3, SYNJ2, TAGLN2, TAOK1, TARS1, TET3, TFRC, TGM2, TGOLN2, THOC2, THRB, TIMM13, TIMP1, TLN1, TMBIM6,
TMCO1, TMED10, TMED3, TMEM161A, TMEM184C, TMEM41A, TMSB10, TNFRSF1B, TNRC6B, TOP2B, TOR1AIP2, TOX4, TPI1, TPR, TPT1, TPX2, TRAM1, TRIM56, TRIP12, TRUB2, TTC13, TTLL12, TUBA1B, TUBB, TXN2,
TXNIP, TYMS, UBA52, UBA6, UBAP2, UBB, UBC, UBL4A, UBN2, UBR3, UBR4, UBTF, UBXN2A, UGGT1, UPF2, UQCR11, UQCRH, UROD, USP14, VARS1, VCL, VCP, VDAC1, VDAC2, VIM,
VPS13A, VPS13C, VPS35, VPS41, VPS72, WASF2, WDR83OS, WDSUB1, WEE1, WIPF2, YIF1B, YIPF3, YME1L1, YWHAB, YWHAZ, YY1, ZC3H18, ZEB2, ZKSCAN1, ZNF106, ZNF276, ZNF512B, ZNF609, ZNF846

Down-regulated or lower (499):
ABHD3, ABL1, ABL2, ACACA, ACAP2, ACBD6, ACSL3, ACSL4, ACSS2, ADAM9, ADAMTS3, ADGRB3, ADGRV1, ADNP, ADNP2, AFG2A, AGAP1, AGO3, AHCTF1, AIG1, AK1, AMBRA1, ANAPC1, ANK3, ANKRD28,
ANO10, ANO6, AP2A1, AP3B1, APBA2, APOO, ARB2A, ARHGAP11B, ARHGAP21, ARHGAP6, ARID1B, ARID2, ARID4B, ARIH1, ARL15, ASCC3, ASPM, ATAD2, ATG10, ATG7, ATP2B4, ATXN2, BABAM2, BBX, BCAT1,
BCL2L1, BCR, BIRC6, BLM, BMP2K, BPTF, BRAF, BRIP1, BRWD3, BST2, CADM2, CALN1, CAMTA1, CAPN2, CARD11, CASS4, CBFA2T2, CBR4, CCDC12, CCDC138, CCNY, CDC14A, CDC42SE2, CDC45, CDK6,
CDKAL1, CDR2, CELF1, CELF2, CENPE, CENPP, CEP192, CEP295, CEP85, CEP85L, CERS6, CHCHD3, CHD1L, CHEK2, CKAP5, CLASP2, CLIC4, CLTCL1, CMC4, CMSS1, CNKSR3, CNOT10, CNST, CNTNAP2, COG5,
COP1, CPED1, CRKL, CRPPA, CSNK1A1, CTBP2, CTDSPL2, CTNNA1, CTNNB1, CTSC, CUL1, CUL4A, CYTH3, DCAF10, DCAKD, DCHS2, DDX10, DDX46, DENND1A, DENND4A, DHX15, DIAPH1, DIAPH3, DIP2B, DLG1,
DLG5, DLGAP3, DNAJC1, DNAJC11, DNM1L, DNPEP, DTL, ECD, ECPAS, EIF2B3, EIF2S3, ELOVL5, ELP2, ENOSF1, ENOX2, ENPP3, EPS15, ERBIN, ESYT2, EVI5, EXOC4, FAF1, FAF2, FAM13A, FAM193A,
FAM222B, FANCA, FANCD2, FANCI, FARS2, FBXL13, FBXO11, FBXO17, FBXO28, FBXO34, FBXW11, FER, FGF13, FHIT, FNDC3B, FYCO1, GABRG3, GALNT11, GART, GATAD2A, GBE1, GCLM, GDA, GDNF, GFPT1,
GMCL1, GMDS, GNAQ, GON4L, GPAT3, GPC5, GPHN, GRB10, GSE1, GSK3B, GTF2IRD1, GTF3C2, HAT1, HDAC8, HEATR1, HELZ, HIBCH, HIP1, HIRA, HLCS, HNRNPC, HP1BP3, HPCAL1, HS2ST1, HSP90B1,
HUWE1, IGF2BP2, IGF2BP3, IKZF1, ILRUN, IMMP2L, INO80, INPP5B, ITFG1, JMJD1C, KAZN, KCNQ5, KDM2A, KHDC4, KIF13A, KIF18B, KLHDC10, KLHL20, KLHL8, KMT2E, KMT5B, LARP4B, LATS1, LCORL, LDLR,
LIN28B, LIN9, LMBR1, LPCAT3, LPIN1, LRBA, LRIF1, LRP12, LRP8, LRRC8B, LRRFIP2, LTBP1, LYRM4, MAN1A1, MAP2K1, MAP3K5, MAP4, MAP4K3, MAPK1, MAPK8, MARCHF3, MARCHF7, MBD5, MBNL1, MCF2L2,
MCPH1, MCU, MED12, MED13L, MEF2C, MEIOB, METTL15, MGAT5, MIB1, MLLT10, MMS22L, MOB1B, MOB3B, MPHOSPH9, MSI2, MYO1D, MYO3B, MYO9B, NAA25, NAP1L4, NCAM2, NCKAP1, NCOA3, NCOR1, NEK1,
NEK7, NEMF, NETO2, NF1, NFATC3, NFIA, NIPSNAP2, NLK, NLN, NLRP1, NR6A1, NT5C3A, NUP107, NUP153, NUP160, NUP210, NUP214, NVL, OGA, OGDH, OGT, OLA1, ORC3, OSBPL3, P4HA1,
PACS1, PAN3, PCDH9, PDE7A, PDE8A, PDLIM5, PDS5A, PFKFB4, PGK1, PHACTR4, PHF12, PHKB, PHLPP1, PHTF2, PICALM, PIK3C3, PITPNA, PKIB, PLCL1, PLEKHA5, POLA1, POLE2, POLR1A, POM121, POM121C,
POU2F1, PPIL2, PPM1E, PPP3CC, PPP6R3, PRELID2, PRKAR2B, PRKCA, PRKCB, PRKRIP1, PTK2, PTPN2, PTPRA, PUM2, PUS7, QKI, R3HDM1, RAB22A, RAB6A, RABGAP1L, RAD18, RAD51B, RAD9A, RAI14, RANBP9,
RAPGEF1, RASSF3, RBL1, RBM6, RC3H1, RCC1, RCOR1, RCSD1, RERE, REV3L, RFX2, RFX7, RHEB, RHOH, RICTOR, RNF115, RNF217, RNF4, RNFT2, RNGTT, RPRD1A, RPS6KA5, RPTOR, RUNX1, RYR1,
SAMD4A, SAMD4B, SAMSN1, SASH1, SCAF4, SCAF8, SCAI, SCARB1, SCMH1, SEC11A, SEC31A, SEMA4B, SENP6, SEPTIN9, SETD5, SFMBT2, SGMS1, SIMC1, SLC16A1, SLC25A21, SLC25A33, SLC25A37, SLC25A42, SLC37A3, SLC39A11,
SLC39A9, SLC6A6, SLC7A5, SLTM, SMAD3, SMYD3, SND1, SNRNP40, SNX29, SNX4, SNX9, SOS1, SOX6, SPIDR, SPIRE1, SREBF2, SRPK2, SRSF4, SSBP3, ST3GAL3, ST6GAL1, STAT5A, STK24, STK4, STXBP5,
SUPT3H, SUPT6H, SUSD1, TACC3, TAF15, TAF3, TALDO1, TANC2, TAOK3, TBCE, TBL1X, TBL1XR1, TCF12, TENM1, TET1, TFCP2, TJP1, TM2D1, TMEM135, TMEM181, TNFAIP8, TNIK, TNKS, TOP6BL, TRA2A,
TRAPPC8, TRAPPC9, TRIM33, TRPC4AP, TRPS1, TTC7B, TUBB6, TULP4, TUT4, TYW1B, UBA2, UBE2L3, UBE3C, UBE4B, UBR5, UCHL5, UCK2, USP3, USP32, USP34, USP37, USP49, VMP1, VPS13B, VPS13D,
VTI1A, VWA8, VWDE, WAC, WDR33, WRN, WWOX, XYLB, YARS1, YEATS2, YES1, YLPM1, YTHDF3, ZBTB35, ZFAND3, ZFPM2, ZMYM2, ZMYND8, ZNF146, ZNF292, ZNF518A, ZNF644, ZNF83, ZNRF3

Gene set: K562 UNC0379 10UM 24H
